Organism: Homo sapiens
Source: Enrichr library L1000 Kinase and GPCR Perturbations
Set type: genes differentially expressed after knockdown, knockout, mutation or overexpression of the named gene
Resource: https://clue.io/

Up-regulated or higher (300):
RECQL4, SLC9A8, TBC1D12, POLR1C, TMEM80, LOC100506469, SIK2, NOS2, RPL6, IFNA6, PDIA2, FRMD4B, C6orf62, UBA6, SAT1, TRMO, CFAP43, OR3A1, AQR, SPATA6L, TNNI3K, FZD9, CORO7, FUBP3, LOC155060,
PTPRN2, NPHP4, MYOG, MED14, WNT3, IL12A, EPS15L1, UBE2N, INPP5B, SIRPB1, GDAP2, SRF, LRRN2, TLL2, AGBL2, MGAT4C, ACSBG1, ACKR2, HAUS7, CNGB1, TNFSF18, CPA1, FBXL6, RBKS, SREBF1,
RHEB, PCSK6, CHRNA10, MCF2L-AS1, GATA3, CFAP46, CSN2, PSMD2, C2CD2L, ANAPC2, TAF5L, APOE, RPN1, PTH, RPL7A, TPP2, SMPD3, KREMEN2, WDR19, MYF5, SCLY, H3C12, ARNT, CNNM2, CHD1L,
ALK, HBP1, WHR1, COQ6, RIBC2, RAPSN, IRGQ, PCDH11X, CLASP2, OR2H2, RNF32, OR3A2, GPR21, NFKB2, GPR63, CCP110, RPS18, DRAP1, APBA2, ZNF3, MIP, DTNB, CSN3, THPO, GALK2,
CACNA1G, IQCK, ASB4, THADA, H3-4, EIF3J, LOC100134713, RBM8A, VPS13A, PPAN, ANP32CP, MYB, ZNF235, SRRT, TMEM8B, GTPBP10, ABCB11, RPL39, CHD7, CEP104, CRX, ASMT, LRP2BP, VENTXP1, TMEM94,
ETV7, GOLGA6A, OR2J3, RRH, DNAI4, LRRC3, BCL2, DDX3X, HUNK, SSX7, PTPRB, MTF1, LAMA1, JUN, RPL37, PNN, RPL13A, RASL11B, RASGRF1, LOXL1, EML2, LOC100093698, MKS1, TRIM17, EFCAB6,
YTHDC1, ATP6V0B, MAGEB4, KDM6A, KCNK15, PRPF38B, MFAP1, ZNF212, ROBO4, LIG4, SEMA6A, SLC49A3, LZTFL1, PEX14, CCDC30, H2BC3, TFDP1, NUDT9, SLC6A2, CTAGE11P, CSPP1, MOG, MGAT3, NPBWR2, TRAF2,
NYX, TNNT2, PRPF18, OTULINL, POU3F3, GPATCH1, GOLGA8A, OR10H1, RSRC2, EEF1A1, COQ8B, CREBBP, LINC00588, TRIM45, SARDH, TUBGCP3, LPAL2, PRKAG2, PCM1, ATP6V1H, SLC6A20, DFFA, SIGLEC8, HOXA4, PRP4K,
OR12D2, SYF2, GARNL3, ABCA2, FCGR1A, CRYGC, LUC7L3, DHX57, FCAR, KIDINS220, LOC100130354, NPDC1, SOX30, TMEM238L, ARAP1, TGFB2, L3MBTL1, POFUT2, PRMT8, TBX1, DOCK9, TRGV5, RNPS1, SCN4A, RFX3,
SCNN1D, PRKRIP1, HCG4, ZC2HC1C, WNT1, PDHX, KLHL21, HLX, GLRB, GPX5, IVD, C2CD3, SIRT4, SUPT7L, PIK3C3, RBM6, ANKMY1, ERICH1, RPLP0, DZANK1, AGXT, ARFGEF2, OR52A1, AMOT, RPS24,
ACVR1B, CEP290, ZFP2, RPS6, DHX9, MKRN3, ATG2A, DDX24, PDE6H, IL23A, INTS3, BIN3, LOC100130331, RAE1, NACA, LINC00472, LUC7L2, MCF2, CFAP44, OR2J2, EXOC6B, DCAKD, MUSK, EAPP, IQCH,
ZNF576, LINC01558, RASGRP2, CLDN14, RPLP1, CYP2A7P1, NUDC, RB1, SCAPER, NOTCH1, KDM8, CPS1-IT1, DELEC1, RPL23A, CDH8, SLC45A2, ADAMTSL2, NAV3, ADAM30, RPS28, ZCCHC8, LDLRAD4, RPS23, TFCP2, LILRA5

Down-regulated or lower (300):
AARS1, ABHD8, ACRV1, ACSBG2, ACTL7A, ACTL7B, ACTR8, ADAM22, ADAM29, ADAM5, ADRA1B, ADRA1D, AGFG2, AKAP4, AMELY, ANAPC1, APEX2, ASPH, ATF7, ATF7IP, ATP2B3, B4GALNT1, BFSP1, BLVRA, BTBD7,
BTNL2, C14ORF56, C1orf159, C9ORF38, CAMK2A, CAP1, CAPN11, CATSPERZ, CBL, CCDC85B, CCKBR, CCNB2, CD44, CDH20, CDK13, CDKL5, CEACAM3, CEP295, CER1, CETN1, CHAT, CHD5, CHRNA4, CLTA, CNNM1,
CNTN5, COA1, COASY, COL19A1, COQ3, COTL1, COX10, CRHR2, CRK, CRKL, CSRP1, CST8, CTPS2, CYLC1, CYLC2, CYP19A1, CYP3A7, DBNDD1, DGCR5, DHRS7, DIAPH1, DIAPH2-AS1, DIMT1, DMRT1, DNAAF8,
DOCK5, DPH2, DRICH1, DUSP4, ECH1, ECHDC3, ENOX2, EPHA3, ESRRA, EXD2, EXOG, EXTL3, F2RL3, FAABTP, FAM120A, FAM149B1, FBXL18, FBXO41, FBXW10B, FGF16, FOXE3, FRAS1, GABRA6, GAD2, GJA5,
GLRX, GP6, GPC1, GPR12, GPR135, GPR3, GPR31, GRM1, GSTT4, GTF2E2, H2AP, HABP4, HCG9, HEATR1, HFE, HPSE2, HR44, HSBP1, HSD17B3, HTR1D, HUWE1, IFNA5, IL17RC, ILK, INPP1,
IPO8, IRGC, JPT2, KBTBD2, KCNA1, KCNV2, KDM4D, KDM5B, KIAA0586, KLHL22, KLHL36, KMT2D, KRT32, KRT35, KRT84, KRTAP1-3, LGALS1, LHX5, LIMK1, LINC01587, LMTK2, LOC100127886, LOC100506571, LOC100507164, LOC389906,
LRRC75B, LYZL6, MAP2K5, MAP7D3, MAPK4, MAPKAP1, MBD2, MBOAT7, MFNG, MICOS10P1, MIEF1, MKRN2, MLX, MMP27, MPL, MRPS22, MRTFA, MTMR8, MTNR1B, MTRF1L, MYH15, MYO7B, MYOZ3, N4BP2L2-IT2, NABP2,
NDST2, NF1, NIPSNAP1, NKIRAS2, NR2F6, NR6A1, NRG2, NRP2, NSD1, ODAD2, ODF1, OPRM1, OR10H2, OR2S2, OR5I1, OR7A10, OSGIN2, PAPOLA, PAPOLB, PATZ1, PBOV1, PCDH11Y, PCNX1, PEX10, PHEX,
PHLDB1, PIMREG, PIWIL2, PKD2L2, POLDIP3, POM121L2, POU6F1, PPARG, PPBPP2, PRKN, PRM2, PRMT2IP, PRPS1L1, PRR34, PRSS1, PRY, PSG11, PSMB4, PTPN12, PXN, PYHIN1, QSER1, RARG, RBM12B-AS1, RBMY2FP,
RFX7, RGS17, RHOG, RPL27A, RPP30, RPS20, RPS27, RPS2P45, RPS6KA6, RRAGA, RUNX2, S100A4, SAR1A, SBNO1, SCTR, SETD4, SH3GL1, SHH, SLC22A14, SLC25A30, SLC30A4, SLC35C1, SLC41A3, SLC68A1, SMCP,
SNTB2, SPACA1, SPATA1, SPTLC2, SRPX2, SSTR4, ST8SIA3, SUPT20H, SUV39H2, TAAR5, TACR3, TAS2R4, TFG, TIMM23, TKT, TMED10, TMOD2, TMPRSS5, TMSB10, TNP1, TP53TG5, TRADD, TRIO, TRMT44, TSBP1,
TSSK1B, TUB, TUBB6, TUBD1, TWF2, UBE2L6, UBQLN3, USP27X, USP29, VAC14, VAMP5, WIZ, WWTR1, YIPF2, YY2, ZFP64, ZFR2, ZNF142, ZNF143, ZNF205-AS1, ZNF280B, ZNF484, ZNF695, ZNF778, ZNF835

Set: RORC knockdown 96h A375
